# SGK3 knockdown 96h A549

Organism: Homo sapiens
Source: Enrichr library L1000 Kinase and GPCR Perturbations
Set type: genes differentially expressed after knockdown, knockout, mutation or overexpression of the named gene
Resource: https://clue.io/

Up-regulated or higher (300):
NTRK3, RPS3A, LILRB5, CELA3A, TCP1, ELANE, PSMA3, DAP3, RALGAPB, RNF185, CCDC57, CD58, ETFDH, PCDHA10, PPP1R14D, CSF3, JUNB, GRK2, ZNF217, MED31, LTB4R2, TMSB4Y, LEP, TYMP, ZXDB,
LOC100129361, IL15, TAF1, SVEP1, SMAD2, NHEJ1, NOP16, S100A1, RNASEL, FBXW10B, ITPKA, CLSTN3, ST13, RPS24, KCNS1, ADAM29, PRX, LLPH, SLC12A4, PDZD7, SMC3, ANKRD26, RABGGTB, TGIF2, KCNJ5,
KCMF1, KRT83, VPS4B, SIGLEC8, ARSF, XIAP, SRD5A3, ENTREP2, PAQR5, CACNA1B, TBR1, BMPR2, PAFAH2, PREB, PTRH2, PVT1, POP7, HHLA2, RHO, PPIAL4A, NFE2L1, RAP1GAP2, DRP2, COL6A1, CAPN2,
CLCN5, CCDC7, FAM163A, TMPRSS5, TLX2, MRPL18, OSBPL7, SMAP1, RNF220, TRIM27, PSG1, LCN1, PDCD2, NDOR1, MAP1A, NPR3, METTL1, CXCR5, CDC16, ANAPC10, RPH3A, SNAPC5, ZNF446, HACL2, ITGAM,
TONSL, ZSCAN5A, STXBP5L, ATP6AP2, POM121L2, ZBTB1, METTL5, SVIL, LIN37, EEA1, BAIAP2L2, SQSTM1, PLXNB3, SAMD14, UCP1, PDGFD, CASP5, ATP5F1A, PDE1C, SSTR3, RPS4X, ZXDC, CHST5, PRCP, CST4,
VRTN, LOC729164, GPR137, OCEL1, IBSP, POFUT2, TFEC, VAC14, HPS6, SCAND2P, ALPI, TRPM1, NOS1AP, POLG, FAM186A, CNOT8, TBC1D29P, HPS1, CCDC88A, RPS19, RHEB, SBF1, SCN3B, AGR2, MIEF1,
EEF1A1, HRH2, ZZZ3, RAB20, BATF, GCKR, LYRM1, HAND2, CCL1, ACR, APLP1, CYFIP2, DCSTAMP, OR2F1, LOXL3, LOC400084, NDUFV2, COL5A3, HAGH, PROP1, ATP10A, GEMIN7, ATAT1, RGS6, MST1,
KRT8, CRP, ZMYND8, NPLOC4, C11orf21, HR44, RPL9, ANKRA2, MC2R, DZANK1, NR4A2, SH3BP5, MAU2, CDK7, CST2, H2AC4, AVPR2, TPT1, CIDEA, EXT1, DOP1A, PRPF18, AKAP5, TBCA, GPR21,
SLC7A4, JPH2, DIS3, ALX3, TRMU, PSMD9, FBXO34, FLVCR2, ZBTB22, AGAP2, PRDM14, MED6, TG, MON1B, PLAGL2, CTAGE11P, CHML, TUB, MYCNOS, ZFAND5, PWP2, TM2D3, DGCR5, TTYH1, NMNAT2,
ZNF668, GPLD1, TRIP11, LARGE1, CRYZL1, KANK1, GPR68, MBD5, LOC100134713, NFYA, EFNB1, DHX8, STN1, MTRF1, LPCAT3, RPS6, RBP3, STRN4, CD5, H6PD, ARHGEF11, A4GNT, OR3A2, MAPK8IP2, HHIPL2,
AHI1, DRICH1, BTN2A3P, FERRY3, C14ORF56, GGA1, NR4A1, SLC22A7, PKD2L2, FLJ13224, ESS2, SSH3, CACNB1, SLC36A1, UAP1L1, VGF, SIRT4, TXNL1, OXR1, PARP6, MUC2, SMR3A, FBXO22, CACNA1E, CAMKV,
PLA2G3, EHD1, ZNF79, KIF14, SAA3P, UBC, REM1, ARSD, RPL27, GJC2, HTR2A, KCNV1, DAXX, PRKCG, SYT12, HECW1, MAPK14, PTPRG, MMP27, SLC19A4P, SYNC, B3GALT4, BEST2, NAGLU, DELE1

Down-regulated or lower (300):
MALT1, DLGAP5, CADM4, RNPS1, CHAF1A, IZUMO4, SACS, LINC00342, RAB3B, RBM25, UBE4A, KAT5, TXNRD1, RPN1, EML3, LOC100130741, TEDC2, ZNF532, SPAG5, DMWD, XCL1, PLOD1, SMC2, CXCL3, RFPL1S,
RHBG, HAS2, FLJ11710, MLL4, WRAP53, LMF2, NME1, TBC1D13, CUL5, CYP4A22, RASSF8, CUZD1, LRRC8E, RASSF7, MAP3K1, BRINP3, ANP32A, SEMA3E, H2AC14, HAUS5, P2RY10, TUBA3C, PIGQ, MAP3K10, EMC1,
ANO2, HGH1, KIF22, XPO4, POLR2L, RBM14, HYDIN, JAG2, FASTKD2, TMEM176B, CDK3, SIM2, BCL11B, GRAP2, ZDHHC13, HNRNPL, FOXL1, AURKA, PSMB5, RUFY2, DDX28, SPDL1, ERAL1, CDC6, LOC399491,
ATP2C2, USP39, TAF15, TNFSF18, RFC2, CNNM3, LRRC15, POU3F1, SETBP1, RALGPS1, MPHOSPH9, OGFOD2, SMC4, NUP155, AURKC, DIPK1A, ARHGAP11A, ADCY8, PAIP2B, EXTL3, IFNGR2, DTX2, ELAVL1, NELFA, BIRC5,
CCNA2, EDIL3, VWA7, MEX3D, MYH15, WAPL, HNMT, SGPL1, RXYLT1, ANXA1, UNG, AZGP1P1, BTK, EFHD2, DEPDC1, TLE4, CDK13, IGLV6-57, IHH, LSM5, LOC57399, CSNK1G2, PRKCSH, KLRG1, NAIP,
MRPS34, USP7, ERP44, DNAJC11, PAPOLG, FUS, PRELID3A, SAFB, LETM1, GINS3, LOC100288594, TCF3, NCAPG2, KLF8, RCC1L, SNX7, BORCS6, NCAPD3, ADNP2, ZNF613, POU6F1, CENPN, MAN1C1, B3GAT3, HS3ST1,
CPE, RAB30, HIPK3, SPP2, ADAM19, LAMA1, SUZ12, ABCF2, MED16, SLK, IL4, SLC9A2, PUF60, CDC14B, NRF1, ADRB3, FANCI, ATG101, SUV39H1, NCAPH2, HSPA8, CD8A, ADAM20, TFDP3, TERF1,
FUBP3, HCRT, TRPM6, NPAS3, CORO7, TRAT1, CMTM6, LEMD3, RAD51B, RPA1, PCBD1, SPDEF, RRM1, COQ8A, TRAP1, GTSE1, PPP4R1, CDC20, METAP1, RARG, PHC2, CASQ2, IRGC, NUP50, UTP20,
ATP8A2, MAP3K4, NISCH, TSSK1B, TSPO2, COPZ1, MIF, PRSS22, EPS8L1, APOBEC2, PLA2G4A, FGF2, PAN2, OCLM, NKX2-2, CDC25A, CRY2, EXOSC2, PARD3, STIL, GDNF, CEP76, ATP6V0A4, BLMH, AKAP6,
COPS3, POLA2, TM9SF3, TOR1AIP1, ARFGAP2, GGT1, MSH6, HRAS, FUZ, CD27, MORC4, DSG1, TRIM14, KIF20B, PLK4, FSHR, BCOR, DHX34, HNRNPUL2, ARHGAP19, SIRAL2, SET, CFAP74, HSD17B11, OTUD3,
CACNA1A, RAB11FIP5, PRMT1, PDS5B, UBOX5, TSSC4, PAFAH1B1, LMBR1L, SLC37A4, CENPA, NCOA1, FBXO11, DTNB, CHD3, CHAD, FOXN1, ELOVL2, BCL2L11, NRSN2, SUMO1, C22orf46P, GYS2, NIN, EPX, C1orf159,
MIS18A, LRRC61, ZNF506, FAM66D, GPR25, SMYD5, AGFG2, CABP2, MCM5, TRAIP, PSD4, NBPF10, NAA16, MLEC, KDM6B, KDM3B, RGN, CA10, POLR3F, WDR1, RPL18, PKD2L1, PDLIM7, ASF1B, MBL1P
